Organism: Homo sapiens
Source: Enrichr library LINCS L1000 Chem Pert
Set type: genes differentially expressed after treatment with a drug or compound
Resource: https://clue.io/

Up-regulated or higher (11):
- ATP6V0E1 (ATPase H+ transporting V0 subunit e1)
- CRYGB (crystallin gamma B)
- DTX2 (deltex E3 ubiquitin ligase 2)
- FBXO9 (F-box protein 9)
- HNF4A (hepatocyte nuclear factor 4 alpha)
- IFT122 (intraflagellar transport 122)
- KAZALD1 (Kazal type serine peptidase inhibitor domain 1)
- KRT5 (keratin 5)
- PRPF18 (pre-mRNA processing factor 18)
- PRPF4 (pre-mRNA splicing tri-snRNP complex factor PRPF4)
- TCP11L1 (t-complex 11 like 1)

Down-regulated or lower (13):
RRP1B ADD3 SFN KIF14 ARHGAP28 DRD1 ERAP1 ARFRP1 FUBP1 ARRB2 GM2A PTPRK ZPBP

Set: CPC015 MCF7 6H-rythmol-10.0
